Organism: Mus musculus
Source: Enrichr library Aging Perturbations from GEO
Set type: genes differentially expressed between older and younger samples
Resource: http://www.ncbi.nlm.nih.gov/geo/

Up-regulated or higher (431):
4833420G17Rik, Abcc9, Acot9, Acsl4, Actl6a, Adam10, Adam9, Ahr, Akap12, Alcam, Anapc4, Anxa1, Anxa2, Ap1ar, Apbb1ip, Apcs, Apoa4, Apob, Arhgap1, Arid2, Arl6ip5, Atf6, Atp11a, Atp6ap2, AU020206,
AW112010, Baat, Bag3, BC094435, Bcl3, Birc3, Bpgm, Brd1, Btc, C1qa, C1qb, C1qc, C9orf72, Casp8, Ccar1, Ccl2, Ccl5, Ccl6, Ccr2, Ccr5, Cd14, Cd48, Cd52, Cd53, Cd5l,
Cd63, Cd74, Cd93, Cdc42ep4, Cebpd, Cfd, Ch25h, Chrac1, Cidea, Cidec, Clca1, Clec4d, Clic1, Clip4, Clp1, Cmtm3, Cog6, Cpt1a, Crip1, Csad, Cstb, Ctla2a, Ctla2b, Ctsc, Ctss,
Cxcl1, Cxcl13, Cxcl2, Cxcl9, Cyba, Cybb, Cyp2b9, Cyp4a14, Cyp51, Cyrib, Cytip, Dcn, Dhcr7, Dhrs7, Dhx9, Dido1, Dio1, Dock2, Efna1, Eif1, Eif4ebp1, Eif4g2, Eif6, Ell, Entpd1,
Ets2, Fabp4, Fam13b, Fam76b, Fasn, Fas, Fdft1, Fkbp9, Fst, Ftsj3, Fyn, G0s2, G3bp2, Gabpa, Gadd45a, Gas6, Gbe1, Gbp2, Gbp2b, Gbp3, Gclc, Gcnt2, Rgs16, Gem, Gimap1, Glns-ps1,
Gm10845, Gm11847, GM19286, Gm4354, Gm5643, Gm7334, Gna13, Gpd2, Gpr65, Gpx3, Gsn, Gsta2, H1f0, H2-Aa, H2-Ab1, H2-Ea, H2-Eb1, H2-L, H2-Q7, H2-Q8, H2-T11-ps, H2-T22, H6pd, Hao2, Hbb-b1,
Hbb-b2, Hccs, Hcls1, Herpud1, Hgsnat, Hif1a, Hivep2, Hmgcs1, Hmox1, Hnrnpk, Hsd17b7, Icam1, Id1, Id2, Idi1, Ier3, Ifi211, Ifi27, Ifi27l2a, Ifi30, Ifi47, Ifih1, Ifit1, Ifitm3, Ifnar2,
Ighg, Ighg1, Ighg2b, Ighm, IghmAC38.205.12, Ighv1-54, Ighv1-74, Igk, Igk-V1, Igkc, Igkj1, Igkv12-46, Igkv4-55, Igkv4-58, Igkv4-59, Igkv4-68, Igkv4-70, Igkv4-71, Igkv4-72, Igkv4-74, Igkv4-91, Igkv6-15, Igtp, Iigp1, Il17ra,
Il1b, Il1rn, Inhbb, Inhbe, Irf7, Irgm1, Irgm2, Isg15, Itgb2, Jchain, Jun, Kctd12, Kdm3a, Kif22, Klf10, Klf6, Kmt2e, Laptm5, Lbr, Lgals1, Lgals3, Lgmn, Lilrb4a, Lilrb4b, Lims1,
Litaf, LOC100045292, LOC100046359, LOC100503923, LOC100505002, LOC100505009, LOC382693, LOC433053, LOC544903, LOC634594, LOC674800, Lpgat1, Lrrfip1, Ltv1, Lum, Lxn, Ly6a, Ly6e, Ly86, Lyz2, Macir, Map3k8, Mapk6, Marcks, Marcksl1,
Marco, Max, Mbd1, Mef2d, Mmp3, Mmp8, Mgat2, Mpeg1, Ms4a4d, Ms4a6c, Msmo1, Msn, Mycbp2, Myd88, Nmi, Napsa, Nars1, Ncdn, Nde1, Nfyb, Noct, Myc, Nop58, Nopchap1, Nr1d1,
Nr1d2, Nras, Nrp1, Nsdhl, Oga, Orm2, Osmr, Otud7b, Pam, Pawr, Pcna, Pcyox1, Pde9a, Pdk3, Pdk4, Phldb2, Piga, Pik3r1, Pim3, Pira1, Pitpnc1, Pla2g7, Plac8, Plin2, Plpp3,
Plscr1, Pltp, Polr1e, Polr2e, Ppara, Pparg, Ppp2cb, Ppp2r5a, Prkch, Prmt1, Pros1, Prox1, Prpf38b, Psat1, Psmb10, Psmb8, Psmb9, Ptbp3, Ptpre, Pvr, Pxk, Raet1a, Rars1, Rasd1, Rasip1,
Rassf1, Rbm25, Rbm3, Rbm39, Rbp1, Rcan3, Rdh11, Rell1, Rgs2, Rhob, Rhoq, Ripk1, Rmnd5a, Rraga, Rrbp1, Rrp1b, Rrs1, Rsad2, S100a11, S100a6, S100a8, S100a9, Saa3, Sc5d, Scd1,
Scn7a, Septin10, Serpina12, Serpinb6a, Sgip1, Spp1, Slc16a1, Slc16a7, Slc1a5, Slc22a23, Slc22a5, Slc25a4, Slc30a5, Slc39a6, Slc41a1, Slc66a3, Slfn2, Slfn4, Smad1, Snhg5, Sntb2, Socs1, Socs2, Socs3, Sowahc,
Sp3, Spata13, Spg21, Sptlc2, Sqle, Srgn, Sri, Stbd1, Stmp1, Susd6, Synpo, Tbk1, Tbrg1, Tgif1, Tgtp1, Thbd, Thbs1, Tirap, Tm7sf3, Tmem123, Tmem176a, Tmem176b, Tmsb10, Tmsb4x, Tnfaip8l1,
Tns2, Tra2b, Trim25, Tsku, Tsr1, Txnip, Txnrd1, Tyrobp, Ubb, Ubd, Ube2e1, Ugcg, Usp18, Utp4, Vasp, Vcam1, Vegfc, Vmn2r61, Vnn1, Wfdc2, Wwc1, Xbp1, Ywhah, Zc3h12c, Zfp207,
Zfp362, Zfp36l2, Zfp644, Zfp982, Zzz3

Down-regulated or lower (169):
Spin1, Ankrd13c, Aass, Etfbkmt, Cab39l, Hsd17b2, Gpx7, Slc37a4, Hagh, Gldc, Lifr, Mcm10, Il11ra1, Ppp1r3c, Arx, Cyp3a16, Sdc4, Mup3, Cyp8b1, Timm9, Myo1b, Gck, Cpeb2, Mafb, Hsd3b5,
Slc22a28, Tnfsf9, Scgb1b27, Cyp1a2, Mug1, Zfp276, Mpzl2, Ddrgk1, Tymp, Inmt, Gfer, Cyp2b10, Tdo2, Hikeshi, Hsp90b1, Blm, Mettl26, Cxadr, Gpat4, Hhex, Cbr1, Dnajb11, Hes6, Nnmt, Slc25a15,
Timm44, Gne, Syt6, GM19491, Pex13, Tsc22d1, Pdia4, Ddit4, Hdgfl2, Kcnh1, 1810021B22Rik, Fkbp4, Cyp3a11, Top2b, H2ac21, Nr4a1, Spart, Cry1, Prmt2ip, Ifna6, Klc4, Rab17, Tspyl4, Flg, Pah,
Saa4, Acot1, Slc39a4, Ero1b, Nln, Serpine2, LOC100048884, Hsd3b6, Dct, Phyh, Thrsp, Fmo5, Akr1b7, C9, Trp53inp2, Pfkfb1, Bmal1, Tbp, Dhrs3, Nr0b2, Lancl1, Fabp1, BC053393, Mtmr7, Hgd,
Selenbp1, Upp2, Lpin1, Dusp6, Slc25a17, Cblif, Keg1, Pole4, Mup1, Cyp4a10, Lrrc58, Pold1, D18ERTD232E, Ankrd1, Ehf, Tmem147, Uqcrc2, Nnt, Prl7d1, Krt15, Ces3a, Hal, Eya4, Kif2c, Cdip1,
Comt, Lhpp, Abcd4, Cyp2e1, Ca14, Scp2, Tango2, Chd1l, Mup7, Zic1, Bex1, Slc29a1, Myom1, Sult5a1, Dynlt1b, Npn2, Mycbp, Atp1b1, Mrps2, Prdx6, Xlr3b, Elovl3, Slc25a25, Cks2, Tlcd4,
Acads, D530037H12Rik, Ash2l, Alpl, Smpd2, Gstp1, Tff1, Pptc7, Semg1, C80060, G6pc1, Ddc, Hspa2, Msmb, Sumo3, Tbx6, Pfn2, Usp2, Ivns1abp

Gene list: Mouse liver 6 months vs 26 months GSE20425 aging:369
Study: GSE20425
